Organism: Homo sapiens
Source: Harmonizome dataset NIBR DRUG-seq U2OS MoA Box Gene Expression Profiles
Set type: drug perturbation
Association: gene-drug perturbation associations by differential expression of gene following drug perturbation
Measurement: gene expression by RNA-seq

Increased expression (2):
- PMEPA1 (prostate transmembrane protein, androgen induced 1)
- IL18 (interleukin 18)

Gene set: BD-61-OO16_0.1uM
Dose=0.1uM, 2-[[5-chloro-2-[2-methoxy-4-(4-methylpiperazin-1-yl)anilino]pyrimidin-4-yl]amino]-N-propan-2-ylbenzenesulfonamide, Focal Adhesion Kinase (FAK) Inhibitors targeting PTK2 (Novartis, 10460099)
Link: https://pubchem.ncbi.nlm.nih.gov/compound/10460099
